Gene list: PRPF4B knockdown 96h HA1E
Species: Homo sapiens
Database: Enrichr library L1000 Kinase and GPCR Perturbations
Set type: genes differentially expressed after knockdown, knockout, mutation or overexpression of the named gene
Resource: https://clue.io/

Up-regulated or higher (300):
RSPH6A, PRELID3A, ZNF41, STAMBPL1, CSN3, IL2, SLC35F5, UNC5C, SLC6A13, TEAD3, GLP2R, DOCK5, PRKCG, TRIM3, SIRT4, ZP2, CNTN2, TIMM50, SLC25A42, SEC24D, IGH, SRD5A3, PDPK1, SLC67A2, CHRNE,
EIF5B, ZNF205-AS1, F10, FSCN2, KPNA6, TBC1D13, HNRNPD, YOD1, SOX30, NCBP1, BTBD18, ASMTL-AS1, HS3ST3B1, URGCP, PPARA, CCDC92, PDZD7, DIS3, MAST2, HOXA2, TRPM3, IFNA21, IRGQ, GABRG3, TRPC2,
AANAT, VWA7, PTH1R, KRT84, ADRA1A, MUSK, DNAJC16, RIF1, IQCE, EDRF1, NPPC, NTN3, AVP, FGF8, OTUD4, KLHL35, CHRNA4, CMKLR2, GCM1, NIPBL, ZNF460, SLC12A3, RNF8, SAGE1, ANGPT4,
ACVR1B, GRTP1, DNAAF8, TRPV1, BAZ1B, SLC38A12, ZHX3, TUBGCP3, MAP3K13, GP6, DAO, RAB11FIP3, GPR135, KDM5A, NFRKB, HNF4A, MTF1, KANSL3, MVB12B, HUS1, RAPSN, CRYGD, ZZEF1, ZNF771, PPARD,
KRT19P2, MGAT5, PEF1, NPRL3, IFT54, GFM1, FUBP1, AFG2B, NR5A1, API5, FAM66D, IRS4, PTH, GNRH1, SRSF11, ARHGEF26, FGF22, CUL2, SOCS1, PDE4D, EIF4G2, PDE6A, SLCO1A2, PKD2L2, IL10,
PODXL2, PPP4R2, GPR75, SUV39H2, NCOR2, TAOK2, THRA, ZNF355P, NENF, ANKRD36BP2, PGP, DRD3, CEACAM6, NUP50, SLC22A6, ATXN7L1, BFSP2, AMELX, OPA1, CCL23, CTIF, HOXA6, NSUN7, PCYT1B, OSBP2,
MAP1A, PCDHGA11, MATN1, TTI2, DOT1L, HERC3, LIM2, WDTC1, PCCA, CDH15, RAPGEF2, SLC34A1, NEUROG3, PSG11, PAK4, ELK4, ADCY9, GPR50, SNRNP200, C5AR2, LMX1B, PYGO1, HTR1F, COL4A3, SAFB,
PATJ, SLC6A2, IL4, SCLY, ZNF142, MBL1P, KDM4A, FOXD3, ZNF780B, HNRNPA3P1, LOC100129648, CDKN2A-AS1, ABCD1, PSMD1, INSRR, TNR, KIAA1661, RFPL3S, NDUFAF5, CAPN10, SLC2A4, TBL2, SEMA3B, PRDM8, CACNA1B,
OTOF, LGALS14, VENTXP1, SGCD, SRRT, DHX57, ZNF79, BPNT1, PPY2P, BAG4, MTMR3, OR10C1, AFF1, FSTL4, GABPB1, CCN1, CALM1, USP39, NAALAD2, PCDHA2, RFX3, IFNA1, PF4V1, RXFP3, TNPO3,
GPATCH1, MRPS18C, OXT, INPP5B, PCDHB17P, WIPI2, CDKL2, ZFAND3, VHL, ZBTB6, RARS2, CEP97, DUSP6, KHK, IFNA2, ASCL2, GP5, DHRS12, PPP2R5B, HOXB1, FASTKD2, RHOG, DIAPH3, MAPK4, IL3,
NUFIP1, TACC1, ZBTB33, FARP2, MECP2, LOC284244, RHOBTB2, DKFZP434C153, LOC390940, CCDC93, PIK3R4, H2BC15, JMJD6, APBB1, ADARB2, MIA2, POFUT1, PITPNM3, DNAJC3, C14ORF56, LY6G6E, CSH2, TEX28, CACNA1G, ASB7,
NUS1P3, KMT5A, RNF25, TECTA, QSER1, PITX3, ABHD8, NRF1, NRDE2, WAPL, PLEKHA8P1, WDR33, CEP250, ZNRF4, PRDM16, QPCTL, KNL1, SLC5A12, POU3F3, OR2J2, IL17A, SLC26A1, CHRNB4, OR3A2, MMP17

Down-regulated or lower (300):
ABCD4, ACADVL, ACE, ADAM20, ADAM22, ADAM30, ADAM8, ADGRE3, AOC4P, AP1B1, AP1G2, AP4S1, APAF1, APBB1IP, APBB3, APEH, ARHGEF17, ARMC1, ART1, ASMT, ATF7IP, ATG10, ATG2B, ATG7, ATP2B2,
AZI2, B4GALNT1, B4GALT7, B9D1, BACH1, BCAN, BET1L, BTN2A2, C1RL, C8ORF60, CABIN1, CAMK2A, CAMK4, CAPRIN2, CBL, CCDC57, CCHCR1, CD180, CDC25C, CENPO, CENPQ, CGGBP1, CHRNA6, CIC, CIITA,
CLEC4A, CNDP2, CNGB3, COQ4, COX7C, CST8, CXCR1, CYCS, CYRIB, CZIB, DALRD3, DCAF4, DENND3, DGCR2, DHRS7, DNAH2, DOC2A, DPF1, DPH5, DSCC1, EIF5A2, ELAC1, EMG1, ENTR1, ERCC1,
ERF, EXOSC5, FAIM2, FAM149B1, FAM86C1P, FANCA, FARS2, FARSA, FBXL8, FBXO41, FLT3LG, FOXA2, FOXJ2, FPR1, GABRD, GABRR2, GALE, GART, GEMIN8, GJA9, GNB5, GNG3, GOLGA1, GPR162, GPSM3,
GULP1, H4C13, HAUS5, HEMK1, HFE, HIKESHI, HJURP, HRH1, HS3ST1, HSD17B8, HTR2A, HTR6, IGHG1, KAT2A, KBTBD4, KCNAB3, KCNC4, KDM3A, KIF15, KLF8, KPTN, KRI1, KXD1, LAIR2, LARP4B,
LAT2, LEMD3, LGI2, LIMD1, LIMK2, LINC00328, LOC100129250, LOC100287590, LOC100506469, LOC100506571, LOC100507009, LOC79999, LOXL3, LRP8, MAGEB1, MAN1B1, MAPK11, MCM3AP, MEA1, MED16, MED25, MLST8, MOGAT2, MRAS, MRPL35,
MRPL40, MRPS11, MRTFB, MSH3, MTG1, MTOR, NAA80, NCKIPSD, NDUFB5, NECTIN1, NGLY1, NLRP1, NPAS3, NSMAF, NTAQ1, ONECUT1, OR7C2, ORC3, P2RX2, PACS1, PAOX, PCDH1, PFN1, PIGL, PIGO,
PIN4, PISD, PLAAT2, PLK2, PLK3, POLD1, POLD4, POLR2A, POLRMT, PPIL2, PRAF2, PRIM1, PRY, PSMD2, PSME3IP1, PSPN, PXDN, QTMAN, RAB3D, RAB7A, RAD51AP1, RAD51B, RASGRF1, RBMS2, RECQL4,
RECQL5, REEP5, RGR, RIPPLY3, RLBP1, RMDN1, RNF138, RNF185, RNF31, RPL10, RPL18, RPL27, RPL39, RPS23, RPS27, RPS3A, RPS4Y1, RPSA, RPUSD2, RRH, RRP7A, RUSF1, S1PR4, SCGB2A1, SGSM3,
SH2D3A, SH2D3C, SH3BP2, SLC11A1, SLC23A2, SLC25A16, SLC25A40, SLC5A4, SLC5A7, SNRK, SP140, SPDEF, STARD8, STRADA, SUZ12P1, TAAR5, TAB1, TADA3, TAF7, TAS2R1, TAX1BP1, TEAD4, TEP1, TEX15, THOC5,
THTPA, TIMELESS, TMC6, TMCO6, TMEM134, TMEM238L, TMPRSS15, TMUB2, TNK2, TRAPPC9, TRDMT1, TREM1, TRGV5, TRIM27, TRMT13, TRMT1L, TRMT2A, TRPV5, TSEN2, TTC12, TTC31, TTLL3, TUBGCP2, TXNL4A, UCP3,
UGT2B15, ULBP1, UPK3A, URB1, USP16, VARS1, VILL, WDR13, WDR45, WDR77, WNT8B, XPNPEP3, YIPF1, ZBP1, ZKSCAN1, ZKSCAN4, ZNF280B, ZNF32, ZNF384, ZNF419, ZNF551, ZNF74, ZNF839, ZSCAN26, ZSWIM8
